Organism: Homo sapiens
Source: Enrichr library LINCS L1000 Chem Pert
Set type: genes differentially expressed after treatment with a drug or compound
Resource: https://clue.io/

Up-regulated or higher (76):
MDN1, LHCGR, CLPX, NRF1, HDC, AKR1C3, BUB1, MLN, TRIM38, NOTCH1, ABCE1, ARID5B, XBP1, CEP68, GULP1, ANXA11, NPHP4, ART1, PYY, XK, GTF2H2B, DHRS7, ENSA, XPNPEP2, CHRDL1,
GOLGA2, NRTN, ITCH, ZNF768, CCDC91, DBI, RHPN1-AS1, APOE, ITFG2, ZNF821, ZNF83, AASS, ADH5, EIF4E, CFAP45, FAM149B1, MIA2, DCAF11, CERS4, ABL1, COX7C, DNAJC9, CDK10, CLCNKB, MSH6,
CLU, CCDC106, HNRNPL, COL1A1, ITPR1, SYK, ARHGEF4, GMNN, ABLIM1, LAP3, ATXN10, ESR1, ATP5F1D, AGO2, ALOX5AP, ADCY9, GNB5, CDC20, FAM184A, CDK2, AQP1, MTCL1, CXCR5, ALDH18A1, RAP1GAP,
ECEL1

Down-regulated or lower (31):
ABCD1, ABHD2, ACRV1, ADCK2, AGGF1, AJAP1, AKR1C1, ALDH6A1, APOF, ARL3, ASF1A, B3GALT1, BMAL1, BNC2, CD86, CD8A, CHST3, CLEC16A, CLN5, CNPPD1, CRB1, EPB41L1, EPHB1, GFPT1, GRIK1,
HSPG2, LMX1B, MMP1, NMT1, PAPPA2, QTGAL

Set: CPC006 VCAP 6H-ursolic acid-70.07
